CPC012 A375 6H-BRD-K10010115-10.0
Homo sapiens, Enrichr library LINCS L1000 Chem Pert

Set type: genes differentially expressed after treatment with a drug or compound
Resource: https://clue.io/

Up-regulated or higher (58):
- AKAP13 (A-kinase anchoring protein 13)
- ALOX5AP (arachidonate 5-lipoxygenase activating protein)
- AP2S1 (adaptor related protein complex 2 subunit sigma 1)
- APMAP (adipocyte plasma membrane associated protein)
- ARHGAP19 (Rho GTPase activating protein 19)
- ATP6V0E1 (ATPase H+ transporting V0 subunit e1)
- ATXN2L (ataxin 2 like)
- BNC2 (basonuclin zinc finger protein 2)
- CCKAR (cholecystokinin A receptor)
- CCND1 (cyclin D1)
- CDC14B (cell division cycle 14B)
- CENPN (centromere protein N)
- CHCHD7 (coiled-coil-helix-coiled-coil-helix domain containing 7)
- CLIP1 (CAP-Gly domain containing linker protein 1)
- CLN8 (CLN8 transmembrane ER and ERGIC protein)
- CRTC3 (CREB regulated transcription coactivator 3)
- CRY2 (cryptochrome circadian regulator 2)
- DDR2 (discoidin domain receptor tyrosine kinase 2)
- EDA2R (ectodysplasin A2 receptor)
- EYA2 (EYA transcriptional coactivator and phosphatase 2)
- FDFT1 (farnesyl-diphosphate farnesyltransferase 1)
- GAPDH (glyceraldehyde-3-phosphate dehydrogenase)
- HLA-DRA (major histocompatibility complex, class II, DR alpha)
- HTR5A (5-hydroxytryptamine receptor 5A)
- IDH1 (isocitrate dehydrogenase (NADP(+)) 1)
- IFT74 (intraflagellar transport 74)
- IGHM (immunoglobulin heavy constant mu)
- IL17RC (interleukin 17 receptor C)
- IQCK (IQ motif containing K)
- JMJD7 (jumonji domain containing 7)
- KANSL2 (KAT8 regulatory NSL complex subunit 2)
- MIF (macrophage migration inhibitory factor)
- MYO1F (myosin IF)
- NPEPL1 (aminopeptidase like 1)
- NQO2 (N-ribosyldihydronicotinamide:quinone dehydrogenase 2)
- NR3C1 (nuclear receptor subfamily 3 group C member 1)
- NRSN2 (neurensin 2)
- PKLR (pyruvate kinase L/R)
- PLXDC1 (plexin domain containing 1)
- PLXNA1 (plexin A1)
- PPIA (peptidylprolyl isomerase A)
- PPP1R14B (protein phosphatase 1 regulatory inhibitor subunit 14B)
- RAC2 (Rac family small GTPase 2)
- REEP4 (receptor accessory protein 4)
- RFX1 (regulatory factor X1)
- RNASEH2A (ribonuclease H2 subunit A)
- RPA1 (replication protein A1)
- RPL18 (ribosomal protein L18)
- RREB1 (ras responsive element binding protein 1)
- SSTR3 (somatostatin receptor 3)
- SYNRG (synergin gamma)
- TBC1D1 (TBC1 domain family member 1)
- TLE6 (TLE family member 6, subcortical maternal complex member)
- TMEM230 (transmembrane protein 230)
- VEGFA (vascular endothelial growth factor A)
- WSB1 (WD repeat and SOCS box containing 1)
- ZNF783 (zinc finger protein 783)
- ZNHIT2 (zinc finger HIT-type containing 2)

Down-regulated or lower (16):
- ADCY2 (adenylate cyclase 2)
- AIMP2 (aminoacyl tRNA synthetase complex interacting multifunctional protein 2)
- BABAM2 (BRISC and BRCA1 A complex member 2)
- CASP6 (caspase 6)
- CLTB (clathrin light chain B)
- DAXX (death domain associated protein)
- DNAJC24 (DnaJ heat shock protein family (Hsp40) member C24)
- ELAVL1 (ELAV like RNA binding protein 1)
- FGA (fibrinogen alpha chain)
- HCG4B (HLA complex group 4B)
- LPGAT1 (lysophosphatidylglycerol acyltransferase 1)
- OXA1L (OXA1L mitochondrial inner membrane insertase)
- PCM1 (pericentriolar material 1)
- PPP1R17 (protein phosphatase 1 regulatory subunit 17)
- PYGL (glycogen phosphorylase L)
- TXNL4B (thioredoxin like 4B)
